Set: CPC007 A375 6H-BRD-K60870698-10.0
Species: Homo sapiens
Database: Enrichr library LINCS L1000 Chem Pert
Set type: genes differentially expressed after treatment with a drug or compound
Resource: https://clue.io/

Up-regulated or higher (180):
CENPS EPB41L3 RAP1GAP BAP1 HSP90B1 PTK2B AKT1 LAP3 NPBWR2 BRAP SLC27A3 CLDN7 PMP22 PNLIPRP2 CCDC144A CD300A RASGRF1 ASRGL1 FERRY3 DLEC1 RNH1 DICER1 ADCYAP1 UTP14A CETN1
LOXL1 CD44 EZH2 ATP6V0E1 BCL2L14 GNAZ ERLIN1 FOXC2 NOSIP APC2 FBXL12 APOO CFH ATP2A3 GNA15 IGFBP1 KDM4B CACNA1G AQP1 FLJ42627 REG1CP POLE2 CDH15 DECR2 FOXRED2
EP300 RARB ARHGEF3 FAM13B CRELD2 CDHR1 HIGD2A ELAC2 JPT2 TLCD3A PPP1R14B COLGALT2 RHOV HSPH1 CPD ERAL1 NOTCH1 GHR APBA1 NR0B1 ELAVL1 AASS CRKL NKAPD1 CEP76
DGCR11 HLF PLS1 TCP11L1 ARHGAP35 FAIM UBE2C TMED10 EIF3M STIMATE DCAF11 HDGFL3 AMZ2 RAD50 CLTA C2CD2L ABCA4 CALM3 PRCP HEMK1 HIGD1B GRN DHRS7 KIF18B ACVR1
C11orf71 HYMAI HGD DCUN1D4 BIRC2 HLTF TANK DAP HSD17B11 CCND1 APOE PPP1R26 ATP11A DHX9 TKFC ANXA4 GTF2H2B MNAT1 CAB39 HNF4G API5 C19orf53 HDC MPC2 AK2
TRIM13 ADH5 PMPCA DPM2 UBQLN2 COL1A1 HOMER2 LAMB4 AP2S1 NTRK2 ESR1 CCDC106 ERG ANXA11 KIF5C EPOR CEP83 ITGAV AGO2 ATP2B3 CCDC59 CTBP1 ATG9A ZC3H7B GTF2H3
IGHM CDH3 PHGDH EPS8L2 CBLL1 ZNF586 MPIG6B FSTL3 PLCE1 PKP3 ST3GAL6 SASH3 DYNLT1 CDKN2D NR2F6 EPS8 PAX4 CCL25 FBXO9 APOC1 SIRT3 P4HA2 C2CD5 CYP51A1 ITGB3
VWA7 APEH ADCY2 COPZ2 NR0B2

Down-regulated or lower (79):
ELK4, CAPRIN1, SLC22A17, SKIC2, ENOPH1, PDE4DIP, CROCCP3, ISG20L2, ACBD3, COX7B, CDK7, ZNHIT6, CTSE, BCAT1, DDX19A, BEND5, LINC01565, ALDH9A1, ADK, AOX1, ASB1, ZNF821, COPB2, OXCT1, ALDOA,
CES3, EBP, HLA-DRA, ARHGDIB, RPN1, ADAMTS2, DCAF8, CNOT7, IFRD1, POP4, LSR, CHRNA4, DEGS1, NPRL2, EGFR, ATP6V1D, PTK2, PRR14, EBLN2, PTPN1, CPNE6, BCLAF1, CCL5, DKFZP434A062, NRAS,
DHRS9, CTNNAL1, ATP6V0A4, ZNF862, GCAT, AAGAB, H2AC8, GGA1, AMDHD2, ULK2, APPBP2, HLA-DMA, HGF, WASF3, ARHGEF17, RUVBL1, DUSP3, STAT5B, BCL6, MYO1F, CLN3, CALM1, CAPNS1, HROB, CTNNA1,
PTPRJ, ATN1, CLEC1B, PRUNE1
